BRD-A26711594_NICARDIPINE HYDROCHLORIDE_EFO27_6.0_h_10.0_um
Homo sapiens, Harmonizome dataset LINCS L1000 CMAP Signatures of Differentially Expressed Genes for Small Molecules

Set type: small molecule perturbation
Association: gene-small molecule associations by differential expression of gene following small molecule perturbation
Measurement: gene expression by L1000 assay

Increased expression (80):
AKR1B1, FAM171A1, PHLDA1, JARID2, DRC9, ENPP2, TCFL5, AKR1C3, PPM1H, IQGAP1, DMD, CPS1, RUNX3, SCRN1, HDGFL3, SMARCA2, LTF, ETNPPL, TNC, CSRP2, PTER, DHRS2, ZEB2, SKP1, NAMPT,
NPC2, ARHGEF12, CHPT1, AKAP12, SLC26A2, ABCA1, HOMER2, KLF2, LYPLA1, GOLPH3, PSIP1, TLR4, CHL1, DSP, CTNNAL1, TCN1, SATB2, AMFR, CYCS, CD59, DEFB1, GOLM1, SRSF1, SERPINE2, 1060P11.3,
SLC25A46, SRC, LEPR, PER1, PLS3, PTGES, OLFM1, ALDH3A1, IKZF1, GALNT1, EREG, MSX1, FOXC1, EFEMP1, CLDN10, FABP5, CPD, IL6ST, KIF5C, ODAM, BAG2, CDC14B, WAC, KIF1B, F3,
KRT10, CASP7, MPP1, BASP1, GRAMD2B

Decreased expression (71):
- ACTG2 (actin gamma 2, smooth muscle)
- ALOX5 (arachidonate 5-lipoxygenase)
- AMIGO2 (adhesion molecule with Ig like domain 2)
- ARNT2 (aryl hydrocarbon receptor nuclear translocator 2)
- ASPN (asporin)
- ATP2A3 (ATPase sarcoplasmic/endoplasmic reticulum Ca2+ transporting 3)
- AZGP1 (alpha-2-glycoprotein 1, zinc-binding)
- CADM1 (cell adhesion molecule 1)
- CCND2 (cyclin D2)
- CCR2 (C-C motif chemokine receptor 2)
- CD1E (CD1e molecule)
- CD40 (CD40 molecule)
- CD93 (CD93 molecule)
- CHGB (chromogranin B)
- CLDN3 (claudin 3)
- CLIC4 (CLIC family member 4)
- CNPY3 (canopy FGF signaling regulator 3)
- COL10A1 (collagen type X alpha 1 chain)
- CPE (carboxypeptidase E)
- DDX3Y (DEAD-box helicase 3 Y-linked)
- DENND1B (DENN domain containing 1B)
- DIPK1A (divergent protein kinase domain 1A)
- ENPP1 (ectonucleotide pyrophosphatase/phosphodiesterase 1)
- EPHA3 (EPH receptor A3)
- FGFR2 (fibroblast growth factor receptor 2)
- FGG (fibrinogen gamma chain)
- FGL2 (fibrinogen like 2)
- FILIP1L (filamin A interacting protein 1 like)
- GUSBP3 (GUSB pseudogene 3)
- H2BC8 (H2B clustered histone 8)
- H4C3 (H4 clustered histone 3)
- HBB (hemoglobin subunit beta)
- HOXB2 (homeobox B2)
- HSPA1A (heat shock protein family A (Hsp70) member 1A)
- IFNAR1 (interferon alpha and beta receptor subunit 1)
- KCNK3 (potassium two pore domain channel subfamily K member 3)
- LOC100505650
- LPAR6 (lysophosphatidic acid receptor 6)
- LRRC41 (leucine rich repeat containing 41)
- LYZ (lysozyme)
- MEST (mesoderm specific transcript)
- MGP (matrix Gla protein)
- MMP7 (matrix metallopeptidase 7)
- NOX4 (NADPH oxidase 4)
- OSBPL10 (oxysterol binding protein like 10)
- PAPSS2 (3'-phosphoadenosine 5'-phosphosulfate synthase 2)
- PCP4 (Purkinje cell protein 4)
- PCSK1 (proprotein convertase subtilisin/kexin type 1)
- PLA2G4A (phospholipase A2 group IVA)
- PLN (phospholamban)
- PMM2 (phosphomannomutase 2)
- PTP4A3 (protein tyrosine phosphatase 4A3)
- RGCC (regulator of cell cycle)
- RGS5 (regulator of G protein signaling 5)
- RNASE1 (ribonuclease A family member 1, pancreatic)
- RPS4Y1 (ribosomal protein S4 Y-linked 1)
- RRM2 (ribonucleotide reductase regulatory subunit M2)
- S100A8 (S100 calcium binding protein A8)
- SCGB1D2 (secretoglobin family 1D member 2)
- SCGB2A1 (secretoglobin family 2A member 1)
- SERPINA1 (serpin family A member 1)
- SFRP4 (secreted frizzled related protein 4)
- SLC3A1 (solute carrier family 3 member 1)
- SLC7A7 (solute carrier family 7 member 7)
- SOX4 (SRY-box transcription factor 4)
- SPON2 (spondin 2)
- TAGLN (transgelin)
- TESK1 (testis associated actin remodelling kinase 1)
- TMEM204 (transmembrane protein 204)
- ZFPM2 (zinc finger protein, FOG family member 2)
- ZNF652 (zinc finger protein 652)
